Organism: Mus musculus
Source: Enrichr library HDSigDB Mouse 2021
Set type: gene signatures collected for Huntington's disease research
Resource: https://www.hdinhd.org/

Genes (46):
- Apod (apolipoprotein D)
- Arap2 (ArfGAP with RhoGAP domain, ankyrin repeat and PH domain 2)
- Capn3 (calpain 3)
- Cdh19 (cadherin 19, type 2)
- Cldnd1 (claudin domain containing 1)
- Cnp (2',3'-cyclic nucleotide 3' phosphodiesterase)
- Col4a5 (collagen, type IV, alpha 5)
- Col9a3 (collagen, type IX, alpha 3)
- Cryab (crystallin, alpha B)
- Daam2 (dishevelled associated activator of morphogenesis 2)
- Dcx (doublecortin)
- Dock1 (dedicator of cytokinesis 1)
- Dusp8 (dual specificity phosphatase 8)
- Dync1i2 (dynein cytoplasmic 1 intermediate chain 2)
- Efhd1 (EF hand domain containing 1)
- Efs (embryonal Fyn-associated substrate)
- Enpp2 (ectonucleotide pyrophosphatase/phosphodiesterase 2)
- Evi2a (ecotropic viral integration site 2a)
- Fgf1 (fibroblast growth factor 1)
- Folh1 (folate hydrolase 1)
- Frmd4b (FERM domain containing 4B)
- Gab2 (growth factor receptor bound protein 2-associated protein 2)
- Gclc (glutamate-cysteine ligase, catalytic subunit)
- Gpr37 (G protein-coupled receptor 37)
- Gprc5b (G protein-coupled receptor, family C, group 5, member B)
- Hspa2 (heat shock protein family A (Hsp70) member 2)
- Lamp2 (lysosomal-associated membrane protein 2)
- Mag (myelin-associated glycoprotein)
- Mal (myelin and lymphocyte protein, T cell differentiation protein)
- Mog (myelin oligodendrocyte glycoprotein)
- Myrf (myelin regulatory factor)
- Olig2 (oligodendrocyte transcription factor 2)
- Padi2 (peptidyl arginine deiminase, type II)
- Pip4k2a (phosphatidylinositol-5-phosphate 4-kinase, type II, alpha)
- Plaat3 (phospholipase A and acyltransferase 3)
- Pllp (plasma membrane proteolipid)
- Plp1 (proteolipid protein (myelin) 1)
- Prkci (protein kinase C, iota)
- Prkcz (protein kinase C, zeta)
- Ptp4a2 (protein tyrosine phosphatase 4a2)
- Rdx (radixin)
- Sel1l2 (sel-1 suppressor of lin-12-like 2 (C. elegans))
- Slc6a12 (solute carrier family 6 (neurotransmitter transporter, betaine/GABA), member 12)
- Tmem63a (transmembrane protein 63a)
- Zcchc24 (zinc finger, CCHC domain containing 24)
- Zeb2 (zinc finger E-box binding homeobox 2)

Gene set: White Matter Coexpressed Gene Module PMID17101986
Study: PMID:17101986
